Gene list: BRD-K43620258_3,5-dichloro-2-hydroxy-N-(2-methoxy-5-phenylphenyl)benzenesulfonamide_EFO27_6.0_h_80.0_um
Species: Homo sapiens
Database: Harmonizome dataset LINCS L1000 CMAP Signatures of Differentially Expressed Genes for Small Molecules
Set type: small molecule perturbation
Association: gene-small molecule associations by differential expression of gene following small molecule perturbation
Measurement: gene expression by L1000 assay

Increased expression (133):
- 1060P11.3
- AARS1 (alanyl-tRNA synthetase 1)
- ADA2 (adenosine deaminase 2)
- AKR1C3 (aldo-keto reductase family 1 member C3)
- AMOTL2 (angiomotin like 2)
- ANXA1 (annexin A1)
- AREG (amphiregulin)
- ARHGAP29 (Rho GTPase activating protein 29)
- ARHGEF2 (Rho/Rac guanine nucleotide exchange factor 2)
- ASNS (asparagine synthetase (glutamine-hydrolyzing))
- ASS1 (argininosuccinate synthase 1)
- ATF3 (activating transcription factor 3)
- ATF4 (activating transcription factor 4)
- ATP2B1 (ATPase plasma membrane Ca2+ transporting 1)
- BCAT1 (branched chain amino acid transaminase 1)
- BGN (biglycan)
- BHLHE41 (basic helix-loop-helix family member e41)
- C5AR1 (complement C5a receptor 1)
- CA4 (carbonic anhydrase 4)
- CCNA1 (cyclin A1)
- CD24 (CD24 molecule)
- CD55 (CD55 molecule (Cromer blood group))
- CDKN1A (cyclin dependent kinase inhibitor 1A)
- CEBPG (CCAAT enhancer binding protein gamma)
- CFD (complement factor D)
- CLU (clusterin)
- CSTA (cystatin A)
- CTH (cystathionine gamma-lyase)
- CXCL2 (C-X-C motif chemokine ligand 2)
- CXCL3 (C-X-C motif chemokine ligand 3)
- CYTIP (cytohesin 1 interacting protein)
- DCN (decorin)
- DDIT3 (DNA damage inducible transcript 3)
- DDIT4 (DNA damage inducible transcript 4)
- DNAJB9 (DnaJ heat shock protein family (Hsp40) member B9)
- DSP (desmoplakin)
- DUSP6 (dual specificity phosphatase 6)
- EFEMP1 (EGF-like fibulin extracellular matrix protein 1)
- EMP1 (epithelial membrane protein 1)
- EPB41L3 (erythrocyte membrane protein band 4.1 like 3)
- F3 (coagulation factor III, tissue factor)
- FAM107A (family with sequence similarity 107 member A)
- FKBP11 (FKBP prolyl isomerase 11)
- FMOD (fibromodulin)
- FOSL2 (FOS like 2, AP-1 transcription factor subunit)
- GARS1 (glycyl-tRNA synthetase 1)
- GFPT1 (glutamine--fructose-6-phosphate transaminase 1)
- GNAS (GNAS complex locus)
- GPM6B (glycoprotein M6B)
- GPRC5B (G protein-coupled receptor class C group 5 member B)
- H2AC6 (H2A clustered histone 6)
- HERPUD1 (homocysteine inducible ER protein with ubiquitin like domain 1)
- HMOX1 (heme oxygenase 1)
- HSP90B1 (heat shock protein 90 beta family member 1)
- HSPA5 (heat shock protein family A (Hsp70) member 5)
- ID1 (inhibitor of DNA binding 1)
- IFRD1 (interferon related developmental regulator 1)
- IGHM (immunoglobulin heavy constant mu)
- IGKV1-5 (immunoglobulin kappa variable 1-5)
- IGKV4-1 (immunoglobulin kappa variable 4-1)
- IL6 (interleukin 6)
- JCHAIN (joining chain of multimeric IgA and IgM)
- KCNK1 (potassium two pore domain channel subfamily K member 1)
- KLF4 (KLF transcription factor 4)
- KRT14 (keratin 14)
- KRT17 (keratin 17)
- KRT18 (keratin 18)
- LTF (lactotransferrin)
- LXN (latexin)
- MAP1LC3B (microtubule associated protein 1 light chain 3 beta)
- MARCKS (myristoylated alanine rich protein kinase C substrate)
- MCL1 (MCL1 apoptosis regulator, BCL2 family member)
- MGP (matrix Gla protein)
- MICAL2 (microtubule associated monooxygenase, calponin and LIM domain containing 2)
- MIR22HG (MIR22 host gene)
- MMP1 (matrix metallopeptidase 1)
- MT1E (metallothionein 1E)
- MT1F (metallothionein 1F)
- MT1G (metallothionein 1G)
- MT1H (metallothionein 1H)
- MT1M (metallothionein 1M)
- MT1X (metallothionein 1X)
- NAMPT (nicotinamide phosphoribosyltransferase)
- NEAT1 (nuclear paraspeckle assembly transcript 1)
- PAX8 (paired box 8)
- PCK1 (phosphoenolpyruvate carboxykinase 1)
- PCK2 (phosphoenolpyruvate carboxykinase 2, mitochondrial)
- PELI2 (pellino E3 ubiquitin protein ligase family member 2)
- PER1 (period circadian regulator 1)
- PHLDA1 (pleckstrin homology like domain family A member 1)
- PLTP (phospholipid transfer protein)
- PODXL (podocalyxin like)
- POU2AF1 (POU class 2 homeobox associating factor 1)
- PPDPF (pancreatic progenitor cell differentiation and proliferation factor)
- PPIF (peptidylprolyl isomerase F)
- PPP1R15A (protein phosphatase 1 regulatory subunit 15A)
- PRNP (prion protein (Kanno blood group))
- PSAT1 (phosphoserine aminotransferase 1)
- PTGER4 (prostaglandin E receptor 4)
- PTP4A1 (protein tyrosine phosphatase 4A1)
- RALA (RAS like proto-oncogene A)
- RETREG1 (reticulophagy regulator 1)
- RGS5 (regulator of G protein signaling 5)
- S100A2 (S100 calcium binding protein A2)
- SARS1 (seryl-tRNA synthetase 1)
- SDC4 (syndecan 4)
- SERPINA1 (serpin family A member 1)
- SERPINB2 (serpin family B member 2)
- SLC25A46 (solute carrier family 25 member 46)
- SLC2A10 (solute carrier family 2 member 10)
- SLC38A1 (solute carrier family 38 member 1)
- SLC3A2 (solute carrier family 3 member 2)
- SLC7A11 (solute carrier family 7 member 11)
- SLC7A7 (solute carrier family 7 member 7)
- SLPI (secretory leukocyte peptidase inhibitor)
- SULF1 (sulfatase 1)
- SULT1C2 (sulfotransferase family 1C member 2)
- TCEA1 (transcription elongation factor A1)
- TCFL5 (transcription factor like 5)
- THBS1 (thrombospondin 1)
- TIPARP (TCDD inducible poly(ADP-ribose) polymerase)
- TJP2 (tight junction protein 2)
- TLR4 (toll like receptor 4)
- TMEM176A (transmembrane protein 176A)
- TMEM176B (transmembrane protein 176B)
- TRIB3 (tribbles pseudokinase 3)
- TSC22D3 (TSC22 domain family member 3)
- UPP1 (uridine phosphorylase 1)
- WARS1 (tryptophanyl-tRNA synthetase 1)
- XBP1 (X-box binding protein 1)
- XIST (X inactive specific transcript)
- ZEB2 (zinc finger E-box binding homeobox 2)
- ZFAND5 (zinc finger AN1-type containing 5)

Decreased expression (51):
- AKAP12 (A-kinase anchoring protein 12)
- DLGAP5 (DLG associated protein 5)
- BCHE (butyrylcholinesterase)
- TMEM123 (transmembrane protein 123)
- HOXC6 (homeobox C6)
- TRIM14 (tripartite motif containing 14)
- ZNF652 (zinc finger protein 652)
- NR2F2 (nuclear receptor subfamily 2 group F member 2)
- ZBTB18 (zinc finger and BTB domain containing 18)
- ARID4B (AT-rich interaction domain 4B)
- QPCT (glutaminyl-peptide cyclotransferase)
- CCNF (cyclin F)
- RRM2 (ribonucleotide reductase regulatory subunit M2)
- JADE2 (jade family PHD finger 2)
- ITGA4 (integrin subunit alpha 4)
- DDX3Y (DEAD-box helicase 3 Y-linked)
- LBH (LBH regulator of Wnt signaling pathway)
- CKAP2 (cytoskeleton associated protein 2)
- CDK1 (cyclin dependent kinase 1)
- CXCL12 (C-X-C motif chemokine ligand 12)
- TGFBI (transforming growth factor beta induced)
- PRKCB (protein kinase C beta)
- MAGEA3 (MAGE family member A3)
- ACTG2 (actin gamma 2, smooth muscle)
- POLR1D (RNA polymerase I and III subunit D)
- KRT23 (keratin 23)
- MEIS2 (Meis homeobox 2)
- SORL1 (sortilin related receptor 1)
- HLA-DOB (major histocompatibility complex, class II, DO beta)
- SPON2 (spondin 2)
- KIF20A (kinesin family member 20A)
- ZBTB20 (zinc finger and BTB domain containing 20)
- PENK (proenkephalin)
- XCL1 (X-C motif chemokine ligand 1)
- RPS4Y1 (ribosomal protein S4 Y-linked 1)
- PSPH (phosphoserine phosphatase)
- LBR (lamin B receptor)
- SPP1 (secreted phosphoprotein 1)
- SFRP1 (secreted frizzled related protein 1)
- TMEM97 (transmembrane protein 97)
- GNPTAB (N-acetylglucosamine-1-phosphate transferase subunits alpha and beta)
- MAGEA6 (MAGE family member A6)
- NKG7 (natural killer cell granule protein 7)
- AZGP1 (alpha-2-glycoprotein 1, zinc-binding)
- TGFBR2 (transforming growth factor beta receptor 2)
- RNF43 (ring finger protein 43)
- B3GNT1
- RBP1 (retinol binding protein 1)
- ALCAM (activated leukocyte cell adhesion molecule)
- DIPK1A (divergent protein kinase domain 1A)
- F2R (coagulation factor II thrombin receptor)
